Organism: Homo sapiens
Source: Harmonizome dataset CMAP Signatures of Differentially Expressed Genes for Small Molecules
Set type: small molecule perturbation
Association: gene-small molecule associations by differential expression of gene following small molecule perturbation
Measurement: gene expression by microarray

Increased expression (96):
- SLC16A3 (solute carrier family 16 member 3)
- ANKRD12 (ankyrin repeat domain 12)
- BICC1 (BicC family RNA binding protein 1)
- OSBPL10 (oxysterol binding protein like 10)
- BCL2 (BCL2 apoptosis regulator)
- RGS10 (regulator of G protein signaling 10)
- TXN (thioredoxin)
- RETREG1 (reticulophagy regulator 1)
- GUK1 (guanylate kinase 1)
- NUCKS1 (nuclear casein kinase and cyclin dependent kinase substrate 1)
- IER3IP1 (immediate early response 3 interacting protein 1)
- AAGAB (alpha and gamma adaptin binding protein)
- BAZ2A (bromodomain adjacent to zinc finger domain 2A)
- ZNF76 (zinc finger protein 76)
- ADCY9 (adenylate cyclase 9)
- BMP8B (bone morphogenetic protein 8b)
- ZBTB20 (zinc finger and BTB domain containing 20)
- AKR1C2 (aldo-keto reductase family 1 member C2)
- HSP90B1 (heat shock protein 90 beta family member 1)
- EEF1D (eukaryotic translation elongation factor 1 delta)
- BEX1 (brain expressed X-linked 1)
- GLP1R (glucagon like peptide 1 receptor)
- EEF1E1 (eukaryotic translation elongation factor 1 epsilon 1)
- RPS3A (ribosomal protein S3A)
- DTNA (dystrobrevin alpha)
- TMCO6 (transmembrane and coiled-coil domains 6)
- AURKA (aurora kinase A)
- EZR (ezrin)
- BST1 (bone marrow stromal cell antigen 1)
- AIF1 (allograft inflammatory factor 1)
- KCNAB1 (potassium voltage-gated channel subfamily A regulatory beta subunit 1)
- YIPF4 (Yip1 domain family member 4)
- NOP14-AS1 (NOP14 antisense RNA 1)
- KRAS (KRas proto-oncogene, GTPase)
- ZNF268 (zinc finger protein 268)
- AHNAK (AHNAK nucleoprotein)
- SSTR2 (somatostatin receptor 2)
- RGS12 (regulator of G protein signaling 12)
- NDN (necdin, MAGE family member)
- CTSS (cathepsin S)
- MINAR1 (membrane integral NOTCH2 associated receptor 1)
- FAM182B (family with sequence similarity 182 member B)
- CPB2 (carboxypeptidase B2)
- DHRS7 (dehydrogenase/reductase 7)
- ANGPTL2 (angiopoietin like 2)
- CDKN1C (cyclin dependent kinase inhibitor 1C)
- RPLP2 (ribosomal protein lateral stalk subunit P2)
- MLX (MAX dimerization protein MLX)
- ING2 (inhibitor of growth family member 2)
- A1CF (APOBEC1 complementation factor)
- MRPL41 (mitochondrial ribosomal protein L41)
- CUZD1 (CUB and zona pellucida like domains 1)
- RMND5B (required for meiotic nuclear division 5 homolog B)
- BBC3 (BCL2 binding component 3)
- SPARC (secreted protein acidic and cysteine rich)
- TK2 (thymidine kinase 2)
- DNAI2 (dynein axonemal intermediate chain 2)
- RABEP2 (rabaptin, RAB GTPase binding effector protein 2)
- NR4A2 (nuclear receptor subfamily 4 group A member 2)
- MAPK8IP3 (mitogen-activated protein kinase 8 interacting protein 3)
- TM6SF1 (transmembrane 6 superfamily member 1)
- RPL14 (ribosomal protein L14)
- KCTD14 (potassium channel tetramerization domain containing 14)
- ASPHD1 (aspartate beta-hydroxylase domain containing 1)
- RASL12 (RAS like family 12)
- ERAP1 (endoplasmic reticulum aminopeptidase 1)
- RIN3 (Ras and Rab interactor 3)
- PAK1 (p21 (RAC1) activated kinase 1)
- PMCH (pro-melanin concentrating hormone)
- IL24 (interleukin 24)
- PAPPA2 (pappalysin 2)
- TRD (T cell receptor delta locus)
- PIGR (polymeric immunoglobulin receptor)
- FGFR2 (fibroblast growth factor receptor 2)
- NOD1 (nucleotide binding oligomerization domain containing 1)
- PMS2P3 (PMS1 homolog 2, mismatch repair system component pseudogene 3)
- EIF5B (eukaryotic translation initiation factor 5B)
- DGKE (diacylglycerol kinase epsilon)
- AGFG1 (ArfGAP with FG repeats 1)
- FAM149B1 (family with sequence similarity 149 member B1)
- CACYBP (calcyclin binding protein)
- MRPL52 (mitochondrial ribosomal protein L52)
- FBXO11 (F-box protein 11)
- PGK1 (phosphoglycerate kinase 1)
- TWF1 (twinfilin actin binding protein 1)
- RPL13 (ribosomal protein L13)
- SLC3A1 (solute carrier family 3 member 1)
- HOXD1 (homeobox D1)
- COL4A6 (collagen type IV alpha 6 chain)
- VDAC3 (voltage dependent anion channel 3)
- GRSF1 (G-rich RNA sequence binding factor 1)
- DCTN1 (dynactin subunit 1)
- MFAP3L (microfibril associated protein 3 like)
- MMP10 (matrix metallopeptidase 10)
- RHEB (Ras homolog, mTORC1 binding)
- MLANA (melan-A)

Decreased expression (98):
ABHD17B, ABHD8, ACSL5, ADAM15, ADAM23, ANKRD13C-DT, ANXA2P3, APOBEC3C, APOC4, ASIC1, ATP1A3, BMP15, CAMKMT, CASP5, CASZ1, CBLIF, CD3D, CD79A, CDKAL1, CHM, CNN1, CPZ, DBF4B, DHX57, DNM3,
EEF1A2, ELSPBP1, EPHA7, ERAP2, ERCC4, ERN2, FAM86B1, FKBP5, FLT4, FRMD8, FRS2, FRS3, GRM4, H1-0, H2BC15, HDAC11, HSPB6, IBA57, IFT140, IREB2, IRF2BP1, KRT6A, LMO7, LOC257152, LRRC61,
LY6D, MAP3K2, MBL1P, MFSD6, NEUROD1, NUDT2, OBSCN, OVGP1, PCDH12, PCSK7, PKD1L1-AS1, PKD2L2, PKM, PLEKHB1, POLL, PPDPF, PRAMEF10, RAPGEFL1, RARS1, RNF126P1, SCIN, SENP7, SLC22A1, SLC4A8, SLC5A2,
SMAD7, SNTG1, SPTBN2, SRD5A3, STEAP4, TAB1, TAF4B, TBC1D22B, TBL1XR1, TBXAS1, TLE5, TLN1, TMEM212, TNFSF12, TUBA3C, UGT8, VPS33A, VPS35L, YY2, ZFHX3, ZNF253, ZNF415, ZNF446

Set: nilutamide-6763
